CPC012 ASC 24H-BRD-K71935468-10.0
Homo sapiens, Enrichr library LINCS L1000 Chem Pert

Set type: genes differentially expressed after treatment with a drug or compound
Resource: https://clue.io/

Up-regulated or higher (38):
- ADRA1A (adrenoceptor alpha 1A)
- ADRB3 (adrenoceptor beta 3)
- APEH (acylaminoacyl-peptide hydrolase)
- ARHGEF3 (Rho guanine nucleotide exchange factor 3)
- BAX (BCL2 associated X, apoptosis regulator)
- BMP3 (bone morphogenetic protein 3)
- CD163 (CD163 molecule)
- CD81 (CD81 molecule)
- CLN3 (CLN3 lysosomal/endosomal transmembrane protein, battenin)
- DEXI (Dexi homolog)
- DICER1 (dicer 1, ribonuclease III)
- DKFZP434A062 (uncharacterized LOC26102)
- HAVCR1 (hepatitis A virus cellular receptor 1)
- HLF (HLF transcription factor, PAR bZIP family member)
- HSP90B1 (heat shock protein 90 beta family member 1)
- HSPH1 (heat shock protein family H (Hsp110) member 1)
- HUNK (hormonally up-regulated Neu-associated kinase)
- HUS1 (HUS1 checkpoint clamp component)
- IGHM (immunoglobulin heavy constant mu)
- IL16 (interleukin 16)
- ITGA4 (integrin subunit alpha 4)
- KCNA10 (potassium voltage-gated channel subfamily A member 10)
- KCNA2 (potassium voltage-gated channel subfamily A member 2)
- LAMB4 (laminin subunit beta 4)
- MELK (maternal embryonic leucine zipper kinase)
- NPM1 (nucleophosmin 1)
- NPM3 (nucleophosmin/nucleoplasmin 3)
- NQO2 (N-ribosyldihydronicotinamide:quinone dehydrogenase 2)
- NRF1 (nuclear respiratory factor 1)
- PPP2R5D (protein phosphatase 2 regulatory subunit B'delta)
- PTK2B (protein tyrosine kinase 2 beta)
- RAD50 (RAD50 double strand break repair protein)
- RASGRF1 (Ras protein specific guanine nucleotide releasing factor 1)
- SHTN1 (shootin 1)
- SLC35F2 (solute carrier family 35 member F2)
- SMC1A (structural maintenance of chromosomes 1A)
- TAF1A (TATA-box binding protein associated factor, RNA polymerase I subunit A)
- ZNF586 (zinc finger protein 586)

Down-regulated or lower (21):
ACO2 ACTL8 ADI1 ADM AFF1 ASGR2 BCR CAP2 CDH2 CORO1A CREM CSNK1G1 EYA2 GAD2 GPRASP3 GRAMD1C IKBKB KYAT3 PPIA SATB1 SLC25A46
